Set: CPC005 A549 6H-trichostatin a-10.0
Species: Homo sapiens
Database: Enrichr library LINCS L1000 Chem Pert
Set type: genes differentially expressed after treatment with a drug or compound
Resource: https://clue.io/

Up-regulated or higher (231):
SRC, BHMT2, ERBB3, NPTN, HLA-C, SLC17A7, WSB2, COPS7B, AP3D1, DYNLL1, APBA1, FLII, DDX52, CS, JAG2, DNMT3L, DGCR8, MPIG6B, ATF7IP, NBR1, ABRAXAS2, NPY, CYP2E1, AGBL5, SPINK2,
AIRIM, ACOX3, COL1A1, BAX, RFX1, CLEC16A, ALDH7A1, TAF9B, NOLC1, WNT7A, CD164, ALAS1, PCK2, FSHB, AGGF1, PPP1R14B, ITGA4, NT5C, COPZ2, HBS1L, RPA1, PTGES, H2AX, FBN1, ARHGEF2,
NIBAN1, HFE, CCND2, CCNJL, C9orf40, FAM182B, BGN, ATXN2L, AKR1C2, ALDOB, NSG2, DICER1, ATXN10, PLPBP, HSPA1L, CACNA1D, HMBS, PAGR1, PPP1R3D, APLP1, GPD2, C2CD2L, EDA, EDNRA, CUL4B,
CDS2, KAT2B, FRS2, ABCF2, NRXN2, AP1S1, ANKRA2, FBXO24, VCAM1, DUSP3, GNAQ, HMOX2, SLC3A2, C3orf36, ARHGAP11A, GET3, ANXA11, ASS1, KIF18B, AIMP1, ELK1, MTERF3, CPNE6, RFPL2, CCNA2,
KRT10, ATG13, CALCRL, DUSP1, CCT6A, GHR, CCKBR, AQP4, PREP, BIRC2, VWA7, F7, DST, COPS8, XK, RAB3GAP2, MAP2K2, GADD45A, EIF2D, GK, RREB1, DKC1, NFIB, DMTN, MELK,
IFI44L, REEP4, CEP68, IGHM, BCL6, FPR2, DHRS12, ITPR2, APOE, NQO1, TLE1, P4HTM, DCLK1, PTPN12, ACKR4, COL18A1, COQ8A, AHCYL2, CYC1, PRX, DRD1, TEDC2, NOP14-AS1, DNAH3, ENSA,
ACOX1, RELB, RETREG2, DNASE1L3, MCOLN1, WIPI1, RNH1, GSC2, ZSCAN32, ADAMTS2, CD1B, MTMR7, ACADL, CSNK1G2, CRH, PRKCQ, PKLR, CASQ2, RASA1, CREG1, IL22RA1, ARHGAP28, APBB2, PLXNA1, GNAI2,
NCR3, GULP1, ZNF586, HS2ST1, CA12, BTF3P11, EDA2R, GOLGA1, RADX, CYP2A7, FOSL2, FUT1, ITGB4, CNOT8, CCNA1, EMG1, PLS1, NPEPL1, NUDCD3, CNPPD1, CRISP1, PLXDC1, GNAT1, HSPH1, BNIP3,
SPPL2B, SNX6, DAPK1, HLA-F-AS1, CLU, DDX42, DSN1, ARNT, CHRD, APLNR, GNAI3, HNRNPH2, CDKN2A, ATP6V0A2, POGLUT2, NOTCH1, MIA2, SERPINB13, ACTN2, ANGEL2, BAP1, SOD2, DKK3, HNF4A, SOX11,
ALAD, GTF2H3, FLJ11292, FBXL12, CNOT3, IL1R2

Down-regulated or lower (178):
AASDHPPT ACTN4 ACTR2 ACTR5 ADAM11 ADAM12 ADD3 ADM ADSL AGER AIMP2 ALDOB ALX3 ANAPC1 AOX1 APOBR APOH APOL1 ARAP2 ARHGAP25 ARHGEF17 ARHGEF6 ARHGEF7 ARID5B ASGR1
ASGR2 ASMT ATP2A3 ATP5MG ATP6V0E2 ATP6V1C1 B3GALT1 BAHCC1 BBIP1 BCR BHLHE40 BIN1 BLK BLZF1 BMP4 BMP6 BMP8A BNC2 BTBD8 C11ORF48 CACNA1I CALML3 CALY CASKIN2 CASP3
CCDC81 CCL5 CCNF CD81 CDC14A CDHR1 CDK5RAP3 CDKN1C CDX1 CETN2 CFLAR CGGBP1 CHD3 CISD1 CLN3 COLQ COX7A2 CRB1 CRIM1 CTNS CTRB2 CTRL DAXX DCAF8 DDX3X
DDX43 DEGS1 DIP2C DIRAS3 DMAC2L DNAH17 DNAI2 DNAJC4 DNASE1L1 DSP EDA EHD1 EHMT1 EIF1AX EIF4A1 ELAC1 ELK4 EP300 ERAP1 ERGIC3 ERLIN1 FAIM FAM32A FBXO11 FDFT1
FGA FHL2 FTSJ1 GABRB1 GAPDH GAS2 GATA1 GHITM GTF2H5 H2AC8 H3C8 HFE HIP1R HLA-DMA IDH2 IGF2R IL15 IPO9 JMJD6 JPT2 KCND3 KCTD5 KDELR2 KRT8P12 LINC01565
LIPA LOC100170939 LOC1720 LOC389906 LPGAT1 MAPKAPK2 METTL4 MISP MPP3 MST1R MTCL1 MYO1F NMT1 NOC2L NOP14-AS1 NRAS NTRK2 NUS1P3 NUSAP1 P3H2 PC PCM1 PGGT1B PGRMC1 PIGV
POLR2E PRDX6 PRKAR1B PRR15L PUM2 PUS7L RAB3GAP1 RAC2 RECK RFX5 RGS10 RPAP1 RPN1 SESN1 SGF29 SH3BP5 TANC2 TIMP3 TMCO1 TP53BP1 TRIO TSKU TSSK2 TUBB6 USP14
XBP1 ZNF148 ZNF232
